Organism: Homo sapiens
Source: CM4AI KOLF21J CRISPRi Gene Perturbation Atlas, Harmonizome

Up-regulated genes (262):
ABCA6, ABCC9, ACSM4, ADAM2, ADIPOQ, ALDH7A1, ALDH9A1, AMIGO3, ANGPTL8, ANKAR, ANKRD1, ANKRD16, ARHGAP18, ARHGDIB, ARHGEF15, ARL5C, ART5, ASB11, ASCL3, BCO1, BTC, BUD31, C20orf204, C2orf76, C4BPA,
C8orf74, C9orf152, CA5A, CASQ1, CCDC163, CCDC170, CCDC197, CCDC92, CCN5, CCNB3, CD80, CDH19, CDK5R1, CDKN2A, CERKL, CES4A, CFAP45, CFAP97D2, CIMIP6, CLDN16, CLEC2L, CLEC9A, COL17A1, COL19A1, CPSF4L,
CRYGS, CSNK2A2IP, CTXND1, CXCL1, CYP26C1, CYP2A6, CYP2D6, CYP4F12, DAO, DCLRE1B, DCST1, DDI1, DDX39A, DDX53, DERPC, DIO3, DNAAF6, DNAAF8, DNAJB13, DOK2, DPEP1, DPRX, DRC1, DTD1, EGR3,
ELF4, ENTPD3, EOMES, ERP27, ERVV-1, ESM1, EXOC3L4, F5, FABP1, FAIM2, FAM135B, FAM240B, FAM90A26, FGF7, FGL2, FOXD1, FUCA2, FXYD4, GATA1, GBP4, GC, GGN, GGTA1, GJB5, GLUD2,
GNRH2, GOLGA6B, GOLGA6L4, GPBAR1, GPR37L1, GPR61, GPR84, GPRC5A, GRAMD2B, GREP1, GRIN3A, GRXCR2, GSG1, GSTA3, GSTT4, GUCY2D, HAS1, HBE1, HBZ, HHIPL2, HLF, HMX3, HSD17B13, IER2, IL13,
IL1B, IL2RA, IL33, IMP3, IMPDH2, IRX1, ISYNA1, IZUMO4, KCNK3, KLHL1, KRT13, KRT86, LANCL1, LILRA4, LITAFD, LIX1, LMX1A, LOC107986837, LOC122539214, LOC124905976, LRG1, LRRC74B, MAOA, MFSD12, MKRN3,
MNMIP1, MSX2, MUC22, MUC3A, MX2, MYBPC3, NACA2, NADK2, NANOS3, NCR3, NDST4, NDUFS2, NEIL1, NFE2, NKX6-2, NOXA1, NTSR2, NUP85, NYAP2, OCSTAMP, OIT3, OR2AG1, OR56B1, OTC, P2RX2,
P2RY6, PCDHB11, PDK4, PGAM4, PGBDF, PLA2G2C, PLA2G5, POLE3, POLR1B, POM121L2, POTEJ, PRG4, PRH2, PRICKLE4, PROKR2, PTCH2, PTH2, PXN, PYHIN1, RAB15, RAC2, RAD50, RAD9B, RDH8, RGS4,
RGS8, RIT1, RNF138, ROPN1B, RP1, S100G, SBNO1, SCNN1B, SDSL, SEMA3C, SERF2, SERPINB5, SERTM1, SH3KBP1, SKA3, SLC11A1, SLC16A11, SLC22A16, SLC22A5, SLC25A16, SLC25A27, SLC39A12, SLC6A12, SLC6A20, SLC75A1,
SMIM36, SOWAHB, SOX1, SPAG5, SPATA9, SPINT1, SPMAP1, SSTR1, SULT2A1, SYCP2, TCAP, TGM4, TM4SF20, TMC2, TMEM254, TMEM271, TMPPE, TMPRSS4, TNFRSF12A, TNNI1, TPBGL, UBR7, VAX2, VSIR, VWA3A,
XK, ZACN, ZAR1, ZAR1L, ZCCHC12, ZGLP1, ZMYM4, ZNF284, ZNF44, ZNF519, ZNF541, ZPBP

Silenced gene: TMEM14B
